# CMPK1

Organism: Homo sapiens
Source: Enrichr library LINCS L1000 CRISPR KO Consensus Sigs
Set type: genes differentially expressed after knockdown, knockout, mutation or overexpression of the named gene
Resource: https://maayanlab.cloud/sigcom-lincs/#/Download

Up-regulated or higher (247):
A2M, ABCC2, ACOX2, ACSL3, ACTA2, ACTG2, ADAM10, ADGRG2, AFP, AGT, AHNAK2, AHSG, AK1, AKAP8L, AKAP9, ALB, ALDH3A2, ALOX5AP, AMDHD2, ANPEP, ANTXR1, AOPEP, APOA1, APOA2, APOB,
APOC3, APOH, AQP3, ARHGAP17, ARHGEF3, ARPP19, ASNS, ASPN, ATP6V0E2, C1QA, C2CD5, C3, C5AR1, CADM1, CALD1, CAMK1, CAP2, CAPRIN2, CAST, CCL8, CCNF, CD36, CD93, CDH2, CDK5RAP3,
CES1, CFB, CFI, CHD7, CHGB, CHI3L1, CIDEC, CLGN, COCH, COL11A1, COL4A5, COL5A2, CPB1, CPD, CRABP1, CRABP2, CST1, CXCL10, CYP4B1, DGAT1, DHRS2, DLC1, DMAC2L, DNAJC12, DNM1L,
EDNRA, ENY2, EPHX1, FABP4, FAIM, FAM50A, FBXO21, FCER1G, FGA, FGB, FGG, FKBP1B, FN1, FNDC3B, FZD2, G0S2, GABRE, GASK1B, GJA1, GNA11, GNAS, GNG11, GOLT1B, GPC3, GPD1L,
GRB7, GSK3B, GSR, GSTA1, HERC6, HLA-DQA1, HMGCS1, HNMT, HOOK2, HSPA1A, IFI27, IFI44, IFI44L, IFI6, IFIT1, INPPL1, IRAK1, JAG1, KCNK3, KDM3A, KDM5D, KRAS, KRT18, KRT23, LAMB1,
LAMP3, LAPTM4B, LBH, LEF1, LGALS3BP, LGR4, LIMS1, LRRC17, LYPD1, MAGEA3, MAGEA6, MAPK9, MCAM, MDK, MEIS1, MICAL2, MMP11, MN1, MOSPD1, MUC16, MX1, MX2, MXRA5, MXRA7, NCKAP1,
NEFH, NID1, NIT1, NPIPA1, NPY, NRIP1, NTS, NXN, OAS3, ORM1, OSBPL10, PAIP1, PARP8, PAX5, PCP4, PDGFC, PDIA4, PEG10, PGC, PIN1, PLK2, PLXNA2, PLXND1, POLR1D, PRAME,
PRKCI, PVALB, QPCT, RBP4, RECQL, RGS4, RNPS1, ROGDI, RPS4Y1, RRAGD, RSAD2, RTN1, SCARB2, SCGB2A1, SDC2, SEMA3F, SERPINA1, SERPINA5, SERPINF1, SERPINH1, SEZ6L2, SGCB, SGCE, SINHCAF, SLC24A3,
SLC25A4, SLC27A3, SLC39A4, SMAD3, SMARCD3, SMYD2, SNAI2, SNTB1, SOBP, SORT1, SPATA20, SPHK1, SPOCK1, SPR, SST, ST3GAL5, ST6GALNAC2, ST6GALNAC5, SULT1A1, SULT1A2, SYBU, TBC1D9B, TBX3, TENM4, TFRC,
TGFB1I1, TGFBI, TGM2, TM4SF1, TM7SF2, TMEM158, TNNT1, TP53I3, TPM2, TTR, UBE3C, UCP2, USP18, VEGFA, VGLL4, VLDLR, WT1, XAF1, XCL1, ZBED2, ZMIZ1, ZNF706

Down-regulated or lower (245):
ACSM3, ADA2, ADD3, AHNAK, AKR1C3, ALCAM, ALDH8A1, ALDH9A1, ANXA6, AOC1, APOL3, ARHGAP15, ARL14, ATG3, ATP6V1A, BDH1, BHMT, BIRC3, BNIP3L, BUB3, C7, CA12, CA2, CALML5, CASP10,
CBFB, CCL19, CCNA2, CD200, CD48, CDA, CDC42, CEACAM5, CEACAM7, CELF2, CHST2, CLCN3, CLDND1, CLIC3, CLIC4, CLU, CMPK1, COG4, COL1A1, COL1A2, CPOX, CRELD2, CRYBG1, CSF2RB, CTSO,
CXCL12, CXCL3, CXCL5, CYBA, CYLD, CYP4A11, CYTIP, DAPK1, DDIT4, DEFB4A, DMD, DNAJB6, DSE, DYNLT1, EAF2, ECI2, EEF1A2, EFHD1, EIF3I, ELF3, EMP3, ENO1, ERLIN2, ERO1A, ETS2,
F2RL1, FABP7, FBLN5, FBXO28, FGFR3, FOXJ3, FRZB, FSTL1, FTO, FUCA1, FXYD2, GABARAPL2, GAPDH, GAS6, GBA3, GCH1, GLTP, GOLPH3L, GRAMD1C, GSTM3, GUCY1A1, HACD3, HAL, HDAC1, HIGD1A,
HMGCL, HMGCS2, HOXB6, ICMT, ID1, ID4, IFITM1, IGFBP4, IMPA2, INSIG1, ITM2A, ITM2C, JCHAIN, KCNJ16, KCTD5, KLF4, KLF6, KRCC1, L1TD1, LEFTY1, LEPR, LIG1, LONP2, LPXN, LRRC41,
LY6D, LY75, LYPD3, LYRM1, MACF1, MAL, MAOA, MAP7, MFAP3L, MMP3, MT1E, MUC4, MYB, MYBPC1, NCK1, NEBL, NFE2L3, NLRP2, NPTX2, NQO1, NUDT11, OAZ1, OXCT1, P3H2, PADI2,
PAMR1, PDZK1IP1, PEF1, PER2, PEX3, PI3, PIEZO1, PIP4K2A, PJA2, PLAC8, PLPBP, POU5F1B, PPIH, PPP1R8, PRDX1, PRKACB, PRODH, PROM1, PSMD7, PTP4A2, PWP1, RAB11FIP1, RAD23B, RBM3, RBM47,
RCAN1, RCAN2, RER1, RNASET2, RNF11, RNF114, RPL13, RPS5, RRAS2, RSBN1, RXRA, S100A7, S100P, SAP18, SDC4, SELENOW, SELL, SEPHS1, SERPINB9, SET, SF3A3, SH3BGRL, SLC15A2, SLC1A4, SLC35E2B,
SLC39A8, SLC3A1, SLC4A4, SLCO4A1, SMAGP, SNX5, SOCS2, SOD2, SPINT2, SPRR3, SRI, STAR, STK10, STMN1, TAGLN2, TCN1, TFDP1, TFF1, TFF3, TFPI, TIMM17B, TIPRL, TMEM176A, TMEM176B, TMEM47,
TMEM50A, TNFRSF11B, TNFRSF17, TOB1, TOMM34, TSLIG3A, TSPAN8, TXNIP, UBE2A, UBE2E1, UGT2B15, USP48, VAMP3, VCAM1, XBP1, YKT6, ZBTB18, ZFP36L2, ZNF185, ZW10
